Gene set: CRCGN016_MCF10A.WT.HP_24H:B21
Species: Homo sapiens
Database: Harmonizome dataset Carcinogenome Chemical Perturbation Carcinogenicity Signatures
Description: 2-methoxy-3-aminodibenzofuran 11.14 um perturbation at 24 h in MCF10A.WT.HP (Carcinogenome)
Set type: small molecule perturbation
Association: gene-small molecule perturbation associations by differential expression of gene following small molecule perturbation
Measurement: gene expression by L1000 assay

Increased expression (42):
MCOLN1, KCTD5, IKBKE, PPOX, GDPD5, PNPLA6, RPP38, KCNS1, RIOX1, CCR5, SYNGAP1, MAP3K19, KEL, CYP4F12, FGFR4, ABCF1, C1QA, RBKS, APBB3, QTRT1, IL1RAPL2, B4GALT3, RAB3IL1, DENND1C, THAP11,
C1QB, DLEC1, GPR52, LAIR2, MLLT11, PCDHB12, PADI1, AMHR2, CLASRP, STAB2, HS3ST2, TSNAXIP1, SLC41A3, ST6GALNAC5, PLIN1, NHLH1, CD5L

Decreased expression (25):
CLPX, PSIP1, TCEA2, MAPKAPK3, ACAA1, HAT1, OGDHL, MSMO1, ATP6V0B, FAM169A, ALDH7A1, CAB39, DENND5A, HMG20B, ITM2C, XPO7, BCAS1, RPA3, TAOK3, MATN2, PITPNC1, GSTM3, TALDO1, HSD11B1, RAB17
